# 2-Amino-4-Nitrophenol-625 mg/kg in CMC-Rat-Kidney-1d

Organism: Rattus norvegicus
Source: Enrichr library DrugMatrix
Set type: genes differentially expressed in rat or human cells and tissues after a compound
Resource: https://ntp.niehs.nih.gov/drugmatrix/

Up-regulated or higher (300):
Tjp1, Grn, Msmo1, Ugdh, Gstp1, Ergic1, Tmem147, Prdx1, Abcc4, Furin, Sert1, Spp1, Nr2f2, Ndrg1, Cib1, Srxn1, Tfrc, Hmga2, Mbd3, Akr1b15, Rbbp7, Cryab, Rpl10a, Emc3, Hdac1,
Psme2, Tubb5, Tagln2, Ccdc47, Rad23b, Arid2, Rpl29, Tmem176a, Pcolce, Tuba1b, Ddx39a, Sars1, Glycam1, Churc1, Rab5if, Bgn, Kti12, Tnfrsf12a, Rpl21, Trim28, Rps8, Tomm22, Npm1, Plcg1, Ivns1abp,
Copa, Rbis, Kmt2b, Nap1l1, Fcgr3a, Wdr83os, Rps11, Nlgn2, Cfl1, Fhl2, Psme1, Acaa1b, LOC685548, Ephx1, Itgb1, Tacr1, Glmp, Gstm1, Gsta3, Mgat3, Fkbp1a, Itm2c, Stat3, Uso1, Plac8, Taldo1,
Vim, Hk1, Ostf1, Usp14, Ncln, Sdcbp, Ldhal1, Usp5, Mgp, Gars1, Tmem134, Eef1b2, Rps6, Ola1, Lamtor1, Ldha, Lgals3bp, Rraga, Fth1, Slc6a8, Prkci, Cyp4a8, Dynll1, Ptgds, Plec,
Ninj1, Tagln, Tmed9, Ndufaf8, Slc34a2, Araf, Rps15, Gpx3, Havcr1, G6pd, Ctsl, Mif, Anxa5, Tsc22d1, Plpp2, Csrp1, Wfdc2, Prdx2, Gspt1, Pck1, Rpl32, Psma5, Nqo1, Atp6v0b, Tmem51,
Snrpel1, Mgst1, Card19, Rpl10, Tns1, Ccng1, Myh9, Ybx1, C1qbp, Txn1, Cp, Tubb4b, Cstb, Popdc2, Sumo3, Ptgr1, Cnot8, Btf3, Etnk1, Eif2s1, Niban2, Lgals3, Slc38a2, Rps19, Prr13,
Gabarap, Txnip, Gal, Cxxc5, P4hb, Shisa5, Hmox1, RGD1561181, Cuta, Zfp36l2, Dus1l, Gpx2, Pts, Cotl1, Fads1, Ube2b, Tln1, Rps17, Kcna2, Prelid1, Nptxr, Rarres2, Cdh1, Adamts1, Hspe1,
Nsun2, Id3, Anxa1, Wbp2, Sh3bgrl3, Clcnka, Rps10, Rpl23, Lcn2, Slc22a18, Hspa5, Tpt1, Tmed10, Nedd4, Cavin3, Rhoa, Arhgdib, Gnb1, Gpnmb, Snx3, Tcp1, Baat, UGT1A6, Arl6ip5, Rack1,
Smad5, Mrps5, Rnps1, Psmb3, Adora3, Rnf10, Psmd2, Gdf15, Psmd4, Tspan8, Psmb7, Tpm4, Kdelr1, Rnpep, Ctsd, Cxcl11, Dapk1, Akr7a3, Id2, Rpl12, Clcn1, Srsf5, Septin4, Acsl4, Vdac2,
Nr0b2, Hnrnpk, Hspa8, Col4a1, Banf1, Ndufb11, Wls, Spcs3, Sostdc1, Zc3h7b, Ap2m1, Bcap31, Mal2, Psma1, Lsm14a, Gdi2, Perp, Hmgn3, Hnrnpm, Sod2, Rpsa, Ccl2, G0s2, Mrpl17, Chst10,
Mag, Rps3a, Cxcl10, Cd63, Atp1b1, Psma6, Srm, Eif3g, Epcam, Sptbn1, Clu, Atp5mc2, Dlat, Wsb2, Pabir1, Myadm, Macroh2a1, Rab11a, Tyrobp, C1qc, Psmd3, Eif2s2, Rpl39, Ywhah, RGD1565157,
F3, Slpi, Rexo2, Adss2, LOC120102456, RGD1563521, Prps1, Psma4, Pgam1, Cldn7, Micos10, Rab17, Ran, Vmp1, Eif4a1, Sf3b2, Ppa1, Timm13, Rps20, S100a16, Atp5mc3, Psmb10, Fbl, Col6a3

Down-regulated or lower (300):
Tbc1d10a, Fmo1, Cycs, Park7, Gucy1b2, Slc3a1, Ak4, Slco1a8, Tst, Lamp1, Uap1l1, Auh, Upb1, Prodh2, Bpnt1, Atp5f1d, Hnmt, Defb1, Tmem183a, Pyroxd2, Psat1, Etf1, Hacl1, Kiaa1191, Cdo1,
Glul, Prlr, Pcca, Dpys, Dusp7, Espn, Mrpl16, Krt7, Tmlhe, Mrfap1, Acadm, Ctsh, Arpin, Cth, Igfbp5, Comt, Nlrp6, Mcee, Stt3b, Akr1b1, Gss, Ddc, Adi1, Herpud1, Anpep,
Cox7b, Aspa, Osgin1, PTHR1, Galm, Stmn1, Uqcrc2, Rdh16, Abhd14b, Acad8, Atp5pb, Ethe1, Slc39a8, Proc, Prph, Grhpr, RGD1565889, Derl1, Ggh, Gng13, Dcxr, Msrb1, Plpbp, Mgat4b, Haao,
Klf9, Pmpca, Crym, Igsf11, Nudt4, Ldhd, Khk, Fah, Kifc1, Fbp1, Gchfr, Acadl, Macrod1, Eci3, Slc22a5, Depp1, Thnsl2, Dram2, Rin2, Atp6ap2, Acat1, Mtarc2, Apcs, Atrnl1, Selenop,
Samm50, Fh, Mrpl42, Oplah, Nrep, Iah1, Os9, Mccc1, Pxmp2, Mxd4, Arl2bp, Use1, Igfbp3, Cdkn2c, Cd74, Fxyd2, Aqp7, Pcbp1, Slc7a12, Chd1l, Amacr, Mrps23, Lactb2, Csad, Slc27a2,
Ndufb10, Prss8, Mpc1, Marchf6, Ccn2, Gbe1, Acp2, Gamt, Acsm2, Pah, Cryz, Ankrd13c, Slc25a45, Ip6k1, Lhpp, Nnt, Sar1b, Gclm, Rida, Odc1, Ndufs7, Trappc6a, Mdh1, Sod1, Inmt,
Sult1c2a, Apoe, Tmem252, Enpep, Erlin1, Cept1, Slc22a2, Cmbl, Fahd1, Pgcka1, Atp5f1c, Spp2, Gnmt, Acta2, Ivd, Chpt1, Cbr4, Agxt2, Pccb, Hadh, Nipsnap1, Dio1, Fahd2a, Wdfy1, Tff3,
Isoc2b, Retsat, Mrps33, Tmem256, Galnt11, Acss2, Acy1, Ncbp1, LOC302085, Hoga1, Ndufb8, Aadat, Echs1, Calml4, Egf, Cxcl12, Calb1, Pfdn5, Slco1a1, Dmgdh, Fbln5, Pdia3, C20h6orf136, Decr1, Slc2a5,
Abhd14a, Nat8f3, Bri3, Ces1c, Ahcy, Gc, Atp5f1a, Gsta2, Hsbp1, Thada, Lrp2, Cdhr5, RGD1564906, Cndp1, Rab29, LOC103690178, C13h1orf115, Psph, Abhd17c, Hibadh, Grpel1, Cela1, Echdc2, Zfp354a, Tmem222,
Scnm1, Gstt3, Bnip3l, Snx5, Fmo3, Bsg, L3hypdh, Acads, Cltrn, Xylb, Acaa2, Dhtkd1, Slc22a1, Slc37a4, HIST1H4B, Gclc, Lrpap1, Ltbp4, Lias, Tsc22d3, Sub1, Clybl, Rpl6, Bckdhb, LOC494529,
Idh3g, Ndufv2, Mpst, Cdc50a, Stmp1, Slc19a1, Atp5po, LOC690109, Armc10, Dpp4, Washc3, Cpq, Nit2, Pnrc2, Nit1, Ranbp1, Sephs2, Ppp1cc, Mrpl28, Alas2, G6pc1, Gpm6a, Adhfe1, Bola1, Hexa,
Ldhb, H1f0, Ak3, Apoo, Gatm, Nme2, Tmem14c, Aspg, Rnf5, Dpp7, Fam120a, Pxmp4, Aldh6a1, Rnf19a, Umod, Cyp2e1, Ppp1r1a, Mpnd, RT1-Da, Cwc27, Bkgd, Dao, Slc25a30, Txndc15, Zfp541
